AASDH
Homo sapiens, Harmonizome dataset CM4AI KOLF21J CRISPRi Gene Perturbation Atlas

aminoadipate-semialdehyde dehydrogenase.  (NCBI Entrez Gene Database, 132949)

Set type: gene perturbation
Association: gene-gene perturbation associations by differential expression of gene A following perturbation of gene B
Measurement: gene expression by RNA-seq

Increased expression (277):
TRIM17, OLIG1, SSMEM1, SIGLEC1, ADH1A, PBOV1, ADAD1, TAL2, GIMAP4, CA6, SLC39A4, SYCP3, GJB1, EPB42, ADRB2, ADIPOQ, SERPINE1, OR2B6, HYAL3, CASP4, TNFSF15, C8orf48, PDZD9, SLC25A41, SPRR1B,
PTGER1, GNAT2, TNFSF9, EPHB3, FAM161B, HRG, SPDEF, RBP4, DCST1, IRX4, NLRP6, OR52I2, SPACA1, AIPL1, BMP5, C1orf141, MROH2B, OR2AJ1, TNS4, UBA7, OCSTAMP, TCP11, NPIPA3, GNRHR, TAS2R19,
SERPINC1, SPATA31H1, HBG2, CCER2, GPR35, MYH7, TCERG1L, FOXN4, TBC1D3C, ADRB3, MYPN, EMILIN2, CBLIF, SPATA46, CCDC190, H4C15, SPAAR, TMEM238L, H3C14, TENT5D, CATSPERZ, DUSP29, H2BC3, VXN, CFAP141,
IMPG1, CLEC6A, GDF6, TAS2R3, TPBGL, TMPRSS11D, HMGCLL1, SLC6A18, LAX1, SLC6A4, PROKR1, ZNF492, IL22RA1, P2RY8, SPDYE6, ZNF436, C9, ALG10B, CDKN2A, IAPP, NPIPB9, ANKHD1, IL31RA, TUBA3D, DRC5,
CAPN14, NANOS2, KIAA1210, CNTF, QRFP, OTC, RESP18, HHATL, CXCR4, DAPL1, LCN8, GPR149, PCDHGB7, FCN1, MEIS1, F13B, PHOSPHO1, OSR1, PMP2, GLOD5, VAX2, ERVV-1, KLF1, CD200R1, IGIP,
EVPLL, SPATA45, SERPINA5, DSC1, KLK14, CTXN2, FIBIN, GABRR3, TYR, CLUL1, TRIM7, FAM177B, SLC11A1, CD53, CYP2D6, TRIM50, SCGB1A1, SLC51B, PSMA8, LRRN4, GRAP2, MOS, CGA, FCER1G, TPPP2,
TRPM5, TMPRSS15, TGM4, TRAF3IP3, GJE1, AKR7A3, SSX3, LRRC26, GOLGA8K, SLX1A, TGM6, IL18RAP, SOSTDC1, SLFN12L, STMND1, PPP1R27, CARD6, CROCC2, C1orf185, IDI2, AP1S3, GH2, FBXO3, RNASE4, ZNF468,
RAP2A, NIPSNAP2, TBC1D22B, CSKMT, GPX8, PGM1, CRIP3, MRPS11, CARD10, ANXA11, RRAGA, CSNK2A1, FHL1, CEP170B, GALK2, SVEP1, SETDB2, TMEM8B, COL4A6, PRR12, AGGF1, CFAP95, POP1, ABCG5, ADAM2,
C13orf42, GPRASP3, DHFR, NAIP, FCSK, ZFP14, EEPD1, PDCD5, INHBE, ITSN1, UBL7, TMEM120A, TMEM80, TAF1A, TANC2, PIGK, ATXN7L1, LMNB1, ZDHHC12, TMA7, ZNF488, FNBP1L, STOML2, VARS1, LAD1,
LRP8, KCTD13, PCMTD1, CADM1, RTKN2, FBP1, MAGI1, GGH, HAS1, EBF2, OR2A14, KCNK13, C16orf86, SGK2, CHRNB2, SLC52A1, WFDC8, TMEM31, CDKL4, NUCKS1, CYC1, PZP, H3C6, SPTSSB, RNF207,
TINF2, ZNF138, NGRN, CUL7, ZSWIM9, CNBD1, TSPAN2, ABAT, ATPAF2, EFEMP1, PSTPIP2, LAMB2, ZNF256, GLB1L3, SCML2, ATF7IP, IFT46, YIF1A, EXD2, TRIOBP, TXNRD2, STRIP1, LRAT, ZNF343, MT1F,
APOBEC3B, PAQR8

Decreased expression (126):
ZNF783, CNTN2, ZNF233, KLRB1, GP1BA, LOC122539214, YIF1B, HJV, DUSP2, SBK2, SDC1, SOX2, NME3, YPEL3, KREMEN2, SOD3, ZNF567, EPHX3, ZNF804B, HLA-DPA1, ARL5C, KCTD4, NDST1, GFAP, MFAP5,
FAM90A1, KCNRG, TMEM100, PTGFR, SGPP2, MOGAT3, MEI1, PCDHB13, OR2AT4, FRMPD2, ZNF491, BAHCC1, SPEF1, COL9A2, EPHA5, RAG2, B4GALNT2, EFNB1, MATCAP2, TAFA3, ETNPPL, ZNF541, CSAG3, AANAT, PRRT4,
TMEM179, SLITRK3, OR13A1, FRK, NPIPB7, G0S2, SCRG1, SCT, TRPC1, NGF, CECR2, GIPC1, SMIM15, STRADB, ERVK3-1, ZNF165, MEAF6, CAPN11, COL6A6, GABRA3, SDHAF3, PLXNB2, ABCC6, AP1M2, MRPS25,
CILK1, SELENOV, TSPAN3, FAM107B, WDR17, SRPRA, PDE3B, GTF2IRD2B, C1orf226, SLC39A10, GMEB2, C4orf51, ZNF570, SRGAP2B, CHCHD6, MEGF9, PDE11A, USP49, PPP1R3C, MSS51, USF2, TTLL3, FANCM, ADAMTS3, MSH6,
SFXN4, SSH2, PRX, SYNM, PDGFC, SAYSD1, PDHB, DACH1, SNX22, ERICH5, NPIPB2, RTL10, ZNF559, BPGM, NOS3, SHD, CCDC183, NDUFAF2, RETREG1, UBXN7, SRSF9, CCDC127, UQCRFS1, STN1, TJP2,
SNRNP35
